Gene set: Tcf1 Lef1 Mature Thymocytes GSE73238 1
Species: Mus musculus
Database: Enrichr library RNAseq Automatic GEO Signatures Mouse
Study: GSE73238
Set type: genes differentially expressed between conditions of a GEO RNA-seq study

Up-regulated or higher (249):
S1pr4, Fasl, Klf6, Ctsd, Clint1, Thra, Ptpre, Ccr9, Sparc, Il17rb, Maml3, Klhl5, Pde2a, B4galnt4, Castor2, Otud1, Dnajc6, Runx1, Nxpe3, Nbeal2, Thada, Tspan32, Rorc, Gimap3, Fcho2,
Pnpla7, Cd55, Grifin, Pgm2l1, Ccdc88c, Atp2b1, Adamts10, Prickle3, Scart2, Elovl7, Ptch1, Dzip1, Lpar6, Ripor2, Il17rc, Lamc1, Trib2, Ncln, Poc1b, Slc9a9, Slc30a4, Kctd12, Rap2b, Kcna3, Xylt1,
Usp20, Nedd4, Card6, Cdc25b, Igf1r, Nod1, Arhgap23, Trio, Zfp870, Klf3, Galnt4, Sytl1, Srebf2, Arid3b, Serpini1, Carhsp1, Chn2, Arap2, Ccpg1, Slc4a7, Rpl34-ps1, Stk38, Fgfr1, Stx2, Osbpl5,
Brpf3, Rgs2, Mtss1, Slco3a1, Tbc1d4, Ttyh3, Runx2, Trav7-2, Rcn1, Niban1, Matn2, Klf2, Tnfrsf25, Clec2d, Ptger4, Acss2, Adora2a, D16Ertd472e, Nrip1, Ddr1, Arhgap25, Smad5, Podnl1, Sp4, Ctse,
Nynrin, Arid5a, Carns1, Bcl9l, Lrrc75b, Sdc1, Gprin3, Ggt1, Pxylp1, Art2b, Arhgef18, Pacs1, Golim4, Iqgap2, St3gal2, Insr, Nr1d2, Ptgir, Gigyf1, Pten, Ncoa3, St3gal6, Evl, Zswim6, Il1rl2,
Dtx1, Laptm4b, Susd3, Chil5, Slfn2, Il18r1, Gata3, Ggt5, Pim1, Baiap3, GM42742, Usp48, Nacc2, Nrp1, Sp6, Dipk2a, Tlr1, Gm2a, Plxnd1, Nhsl2, Mprip, Cldn10, Dapk1, Ttc13, Arrb1,
Pcsk1, Ier3, Pde4b, Pygm, Ccr4, Abca7, Pitpnc1, Vsir, Etv5, Ehd3, Glul, Myom3, Epb41, Jakmip1, Aqp11, Axin2, Agtrap, Tecpr1, Galm, Sgk1, Acsbg1, Ank, Nacad, Rabgap1l, Mxi1,
Trdc, Zmiz1, Zfp704, Lair1, Kif21b, Smad3, Ptms, Hnrnpll, Tdrkh, Heatr5a, Cd47, Rcbtb2, B4galt1, Maf, Orai2, Furin, Capn3, Dag1, Ifnar1, Cited2, Zfp868, Btg2, Prdm1, Ablim2, Itga4,
Satb1, Tmem154, Slc12a6, Peak1, Prkcq, Degs2, Gm11346, Prrt2, Il17re, Ptpra, Sgms1, Slc6a19, Bicral, Irs2, Gpr183, Wdtc1, Atp10d, Cdc14b, Lrrn4, Ehd1, Tmem71, Tsc22d1, Gm8369, Itgb3, Actn2,
G0s2, Rexo5, Ypel3, Ddx19b, Gm7809, Gucd1, Tcf7, Rtn4rl1, Sertad2, Pvr, Adgre5, Tmem64, Sytl2, Ccdc22, Hlf, Maml2, Fam78a, Myo1f, Selenop, AC109138.1, Lratd2, Zfp654, Crybg3, Ppp1r9b

Down-regulated or lower (250):
2610318N02Rik, Abcb1a, Abcb1b, Abcb9, Abhd8, Acaa2, Actn1, Acvrl1, Adgrg3, Adgrg5, Agfg1, Ahnak, Ankle1, Ankrd55, Anln, Anp32b, Anxa5, Arhgap11a, Arhgap19, Arsb, Asf1b, Aspm, Atad2, Atn1, Rad54l,
Aurka, Aurkb, Bard1, Bend4, Birc5, Brca1, Brip1, Bub1, Bub1b, Ccdc102a, Ccna2, Ccnb1, Ccnb2, Ccne1, Cd160, Cd226, Cdc20, Cdc25a, Cdc45, Cdc6, Cdc7, Cdca2, Cdca3, Cdca5, Cdca7,
Cdca7l, Cdca8, Cdk1, Cdkn2c, Cenpe, Cenpf, Cenpm, Cep55, Chaf1a, Chek1, Chst15, Chtf18, Cip2a, Ckap2, Ckap2l, Cks1b, Clspn, Cotl1, Cpm, Dapl1, Ddc, Depdc1a, Cit, Diaph3, Dlgap5,
Dnmt3a, Dtl, E2f1, E2f3, E2f8, Ect2, Esco2, Espl1, Exo1, Fam111a, Fam234a, Fam241a, Fanca, Fanci, Fen1, Fignl1, Fmnl3, Fntb, Foxm1, Gdpd3, Gins2, Gm13237, Gmnn, Gng2, Gpr55,
Gramd2b, Gtse1, H2ax, H2az1, Hells, Hirip3, Hmgb2, Hmgn2, Hmmr, Igfbp4, Ikzf2, Il6ra, Il6st, Incenp, Inpp4b, Inpp5b, Iqgap3, Izumo1r, Jaml, Kif11, Kif14, Kif15, Kif18b, Kif1b, Kif20a,
Kif22, Kif23, Kif2c, Kif4, Kifc1, Kit, Knl1, Knstrn, Kntc1, Lig1, Lmnb1, Ly6c2, Map3k5, Mastl, Mcm10, Mcm2, Mcm3, Mcm4, Mcm5, Mcm7, Mettl9, Mis18bp1, Mki67, Mthfd2, Mybl2,
Nap1l1, Nbn, Ncapd2, Ncapg, Ncapg2, Ncaph, Neb, Neil3, Nek2, Nsd2, Nsg2, Nsl1, Nuf2, Nusap1, Odc1, Pa2g4, Paqr4, Parpbp, Pask, Pclaf, Pidd1, Pif1, Pimreg, Pkp4, Plk1,
Pola1, Pole, Polq, Pou2af1, Prc1, Prim1, Prr11, Prr13, Ptgfrn, Ptprs, Rad51ap1, Ranbp1, Rcan3, Rcc1, Rexo2, Rgcc, Rgs11, Rpl28, Rpl34, Rps15a-ps8, Rps3a2, Rrm1, Rrm2, Sapcd2, Sfrp2,
Sgo2a, Shcbp1, Ska3, Slc11a2, Slc15a1, Slc16a1, Slc16a5, Slc25a12, Slc28a2b, Slc4a8, Slc7a1, Smc1a, Smc2, Smurf2, Spag5, Spc24, Spc25, Stil, Stmn1, Sugt1, Sypl1, Syt11, Sytl3, Tacc3, Tcf19,
Tesc, Tet1, Tfdp1, Ticrr, Tmem9b, Tnfsf8, Top2a, Tpx2, Troap, Trpm1, Tspan9, Tuba1b, Tubb3, Txndc15, Tyms, Ube2c, Uhrf1, Ung, Wdhd1, Wdr62, Wee1, Rad51, Zc3h12d, Zfp367, Zwilch
